# ZNF683

Organism: Homo sapiens
Source: Enrichr library LINCS L1000 CRISPR KO Consensus Sigs
Set type: genes differentially expressed after knockdown, knockout, mutation or overexpression of the named gene
Resource: https://maayanlab.cloud/sigcom-lincs/#/Download

Up-regulated or higher (245):
WBP2, VAV3, CYP1B1, ZCCHC10, MLF1, NME4, TIMM22, NEBL, CRYL1, ZDHHC4, NDUFA9, MINPP1, EMP3, RAB13, IFT27, ALOX5, TNNT1, CLDN8, GCAT, KDM5D, CTNND1, GPR183, TGM2, THYN1, TMEM231,
PFKM, CSTA, TXNDC9, F12, MRPS35, DHCR24, IPO13, PKM, GRWD1, GSAP, VCAM1, SLC1A1, SPCS3, CMPK1, CD48, S100A8, UGT2B28, PDLIM4, DIRAS3, ALDH2, GPX1, FPR1, UROD, MT1G, BANF1,
CFB, THAP10, ALDH3A1, CLEC10A, OLFM4, PLPPR1, LGALS1, MT1M, SLC25A11, ASB13, CD74, KCND3, APOC1, S100A9, UGT2A3, RGS1, ODC1, MT1H, VSNL1, COG2, PCCA, PFDN5, NME5, BBOX1, LTA4H,
NANS, MICU1, TUBA1A, CCL5, TNFSF13, MSLN, CCDC91, HBD, TRIM8, CHP1, NIPSNAP2, NPY, CCR2, SLC15A2, LTF, MAP2K5, SATB2, TPSB2, GLUD1, GFAP, GNG7, NMU, CAPN1, FTH1, VCAN,
CRYM, RNASE6, TMEM158, PKIG, SCN3A, ADAMDEC1, PUF60, CLCA1, ABCC4, GALNT1, ECI2, RUBCNL, SNCA, MT1F, KRT6A, NCAN, ACOX3, ATP6V0E2, ALDH1A1, ACSM3, TYROBP, KLRB1, DDX3Y, APOC2, KLK3,
SLC44A4, CD2, KCNJ16, TM9SF3, SPOCK1, MOK, WT1, GRIA2, NUPR1, NDRG2, CHEK2, GLB1L2, RTN1, VPS51, PTPRD, NKX3-1, CNP, TPSAB1, VTCN1, SOSTDC1, SLC3A1, SGK1, PRKAR2B, CCL19, ANXA1,
EFHC2, SYBU, IDH2, FBXO3, BIRC5, SORBS2, SERPINE2, VWA5A, PGAP3, PIK3CB, MSMB, NPC2, SLC4A4, LACTB2, MMP7, PCGF2, GMPR, TRAPPC3, GLYAT, PDZK1IP1, TRHDE, KRT6B, LGALS2, SERPINA1, FGFR4,
CIAO3, PNKP, CETN2, LRRC23, MT1HL1, CXCL9, PLGRKT, SLC5A6, EHHADH, CDH6, KRT5, IFT46, AKAP7, PPM1H, EIF1AY, LCN2, RPS4Y1, HTRA1, LST1, CHI3L1, MS4A6A, TSN, PCP4, DOCK4, PRAME,
PYROXD1, SHISAL1, BLNK, FAM171A1, CAPG, PSTPIP2, ELF3, MT1X, SRGN, PRUNE2, OLIG2, PROM1, CDH2, VEGFA, SOX11, RGS10, RARRES1, COBLL1, ERCC1, WFDC2, OGFOD3, SLCO4C1, KRT15, MT1E, ALDH8A1,
DYRK4, POMZP3, GABRP, CUEDC2, MUC1, AMACR, FCER1A, C3, EMX2, STK38L, PID1, FBXL2, ANPEP, P3H2, CD300A, LYZ, DCXR, SLC25A16, ARHGAP22, PRKCA

Down-regulated or lower (245):
SLC39A6, ABCG2, RPS6KA5, PNISR, CHD9, POLR2K, SMC1A, CGA, GAB2, COL4A2, CSNK1A1, RGS5, TENT5A, SCYL2, RGS16, ATP6V1C1, MAGEA12, DDX3X, F13A1, DNAJA1, S100P, ABHD17B, CAV1, SETD5, SFRP4,
SOX4, GULP1, MYC, FBN1, EXOC5, GCH1, DHRS2, AKR1C2, RNFT1, CD99, HOXC6, SNAI2, HNRNPDL, FAM120A, DPP8, CLEC2B, RBM26, NPIPB3, MECOM, GPC3, CCNL2, STX3, GYG2, SERINC1, HSPB8,
MARCKS, ACTN4, GNA11, TGFBR3, NCK2, WSB1, EMCN, MYH11, NFATC3, EIF5, ERG, TCF4, OSR2, ADGRG2, HMOX1, LPP, ZNF654, KLF6, HSPA9, ITGA6, IRS1, CCN1, TSC22D2, MAGEA6, HACD3,
NFKBIA, EDNRB, CRK, PEG10, RASA4, EIF1AX, TIMP3, DOCK9, SPTBN1, FABP4, MSX1, RSRP1, PTGIS, HEATR1, SLIT2, MLLT10, PBX3, IDE, MMD, EGR1, FOXO1, EIF4G1, ADGRF5, IARS2, GOLGA8A,
NKTR, FADD, RAB9A, HSPD1, GLT8D2, SPAG9, COL14A1, PCSK5, IFIT3, USP34, VCL, SRSF10, ZNF423, MYO1B, TMEM70, PFDN4, PSMD11, EML4, SEMA6A, KPNB1, ADAM10, MYRF, NPIPA1, MGP, POLG2,
ABCG1, SGCE, GDE1, RAB3GAP2, PMAIP1, DNMT3A, BMP2, MAN1A1, NBPF10, SULT1C2, MMP2, ENPP1, SNX7, MTUS1, CXCL14, GSN, PALLD, BAG2, CDH11, ZNF160, OAS3, UBXN7, VWF, ARGLU1, IFI6,
CEACAM6, MID1IP1, CANX, ACKR3, BST2, ZBTB1, SYNJ2, UBE2G2, DUSP7, HMBOX1, KLF7, COL15A1, GOLGA8H, CCNL1, MAGEA3, ZNF721, SRSF1, ID3, SPINK1, PODXL, USP9X, MGLL, RFTN1, AKR1C3, DKK1,
RBBP4, ZC3HAV1, F2RL1, PPARG, TGFBR2, MX2, SERINC5, OGT, AKR1C1, CPE, RHOBTB3, TFRC, ASAP1, ZNF665, CBX1, IFI27, LRRFIP1, HSP90AA1, ITPR3, AMIGO2, CALD1, LAMA2, PRDX2, ZBTB35, MFAP4,
TPBG, FUBP1, TWIST1, ID2, NUTF2, CSTB, HSD17B2, IGF2BP3, ZNF224, ATP6V1G1, EIF2S3, PLCXD1, SDC2, NCOA3, COPA, XAF1, CFD, ANKRD11, AIM2, AKAP17A, SOS1, UBR5, DDR2, ENPP2, CTTN,
IFI44, CASP2, IFI44L, ZNF652, PNN, AGR2, ACTA2, UTRN, CHGB, KDM6A, SF3B1, TOX3, ISG15, CITED2, RDX, RBMS1, FNBP1, THBS4, FNBP4, PPP4R3A
